Gene set: CRCGN017_MCF10A.TP53.M_24H:O06
Species: Homo sapiens
Database: Harmonizome dataset Carcinogenome Chemical Perturbation Carcinogenicity Signatures
Description: UnTrt perturbation at 24 h in MCF10A.TP53.M (Carcinogenome)
Set type: small molecule perturbation
Association: gene-small molecule perturbation associations by differential expression of gene following small molecule perturbation
Measurement: gene expression by L1000 assay

Increased expression (14):
- TIMM22 (translocase of inner mitochondrial membrane 22)
- CCNF (cyclin F)
- RPL39L (ribosomal protein L39 like)
- GFOD1 (Gfo/Idh/MocA-like oxidoreductase domain containing 1)
- PYGO1 (pygopus family PHD finger 1)
- DDN (dendrin)
- YTHDF1 (YTH N6-methyladenosine RNA binding protein F1)
- SCN5A (sodium voltage-gated channel alpha subunit 5)
- HPCA (hippocalcin)
- ARL2BP (ARF like GTPase 2 binding protein)
- GUCY1B1 (guanylate cyclase 1 soluble subunit beta 1)
- COL3A1 (collagen type III alpha 1 chain)
- PCK2 (phosphoenolpyruvate carboxykinase 2, mitochondrial)
- CSRNP3 (cysteine and serine rich nuclear protein 3)

Decreased expression (13):
HMG20B, UFM1, PCCB, MAP3K4, HSPA1A, MAPKAPK3, R3HDM4, MFSD12, PABPC3, MSN, VAT1, RNF220, COTL1
